# Ralimetinib dimesylate_NCI-H2122

Organism: Homo sapiens
Source: Harmonizome dataset Tahoe Therapeutics Tahoe 100M Perturbation Atlas
Set type: drug perturbation
Association: gene-drug perturbation associations by differential expression of gene following drug perturbation
Measurement: gene expression by RNA-seq

Ralimetinib dimesylate perturbation in NCI-H2122 cell line (Tahoe Therapeutics)

Increased expression (100):
PDE10A, EGFR, NALF1, PTK2, EFNA5, NKD1, BLTP1, SLTM, PHF3, ELOF1, NAV1, BRD4, LPP, CNKSR3, DCBLD2, CDK6, RBM33, TRIO, CHST11, ZSWIM6, YWHAE, NEK7, RASSF8, ATXN1, FAT1,
MRTFA, ARHGAP5, ZMYND8, PCCA, PPFIBP1, MTF2, DNAJC15, LCN2, COL6A3, CHD9, SERPINE1, FN1, CADPS2, LEF1, PSD3, SF3B2, PLCB1, TNRC6B, CAPZA2, UACA, NAV2, VCL, VEZT, STAT1, SP100,
PITPNC1, HSP90AB1, MBTD1, IGF2, RPS24, STK24, NPM1, MED12, ZMIZ1, GLIS3, TNFAIP3, CCNH, ZNF292, EHBP1, GPHN, EIF4B, BBS9, ACTN4, APP, TBC1D5, ATP11A, WWTR1, TAOK1, MSI2, RBM6,
RPL26, GMDS, TNRC6A, CLIP2, SMAD3, NFAT5, RAB7A, TBC1D8, USP34, FLNB, ZNF207, QKI, IWS1, CUL3, STAG2, CARD16, IGFBP3, KMT2A, GLG1, BACE2, PDLIM5, MEST, RPL15, TRIM33, MYOF

Decreased expression (100):
GAPDH, NDRG1, GRB10, ERO1A, HSPA5, TMSB10, LAMB3, HSP90B1, PTMA, TXNRD1, MYO1E, SPAG9, KYNU, PABPC1, MDM2, POTEF, RICTOR, MGAT5, AKAP9, B2M, KRT17, UBC, FOXO3, ZC3HAV1, RSAD2,
DSCAM, CD55, RBPJ, MMAB, WSB1, ERC2, FNDC3B, EGR1, RAB10, BTG1, GPRC5A, WASF2, IFIT2, CSDE1, B4GALT5, SMURF1, TJP1, BRWD1, SETD5, ARHGAP21, MORF4L2, TAX1BP1, TPR, ERRFI1, EPS8,
ZFP36L1, MAP4K4, NAMPT, BZW1, SPARC, VIM, RNF145, NPEPPS, LSAMP, ZMYM2, CCNI, GSK3B, PPP2R2A, IFIT3, HELZ, TSC22D2, MAST4, LOC112694756, SAR1A, LAMC2, FTL, ITCH, PAN3, MAPK6, ANXA2,
S100A10, MXD1, ITGA2, EEF2, RCOR1, PATJ, YBX3, TMOD3, DDX17, UBA6, SEMA3C, RAB1A, GFPT1, RAP1B, STC1, KMT2C, TMTC2, ARPC2, F3, P4HA1, RIGI, VMP1, AK1, TUFT1, LDHA
